# CPC005 MCF7 6H-n6 -cyclopentyladenosine-10.0

Organism: Homo sapiens
Source: Enrichr library LINCS L1000 Chem Pert
Set type: genes differentially expressed after treatment with a drug or compound
Resource: https://clue.io/

Up-regulated or higher (14):
AGER, ASMT, EIF4ENIF1, EPS8L1, GSTZ1, H2BC8, ID4, IRS4, MPP3, NAV2, PRDX6, TALDO1, TANC2, TRMT5

Down-regulated or lower (9):
- ZNHIT2 (zinc finger HIT-type containing 2)
- CLPP (caseinolytic mitochondrial matrix peptidase proteolytic subunit)
- C6orf62 (chromosome 6 open reading frame 62)
- ZNHIT6 (zinc finger HIT-type containing 6)
- ZNF783 (zinc finger protein 783)
- YRDC (yrdC N6-threonylcarbamoyltransferase domain containing)
- PRKAR1A (protein kinase cAMP-dependent type I regulatory subunit alpha)
- ZNF79 (zinc finger protein 79)
- MRPS2 (mitochondrial ribosomal protein S2)
